Gene set: CRCGN015_MCF10A.WT.HP_24H:P02
Species: Homo sapiens
Database: Harmonizome dataset Carcinogenome Chemical Perturbation Carcinogenicity Signatures
Description: acedapsone 32.76 um perturbation at 24 h in MCF10A.WT.HP (Carcinogenome)
Set type: small molecule perturbation
Association: gene-small molecule perturbation associations by differential expression of gene following small molecule perturbation
Measurement: gene expression by L1000 assay

Increased expression (9):
ZNF586, ZNF587B, ZNF134, COQ8A, RPP38, AGR2, ZNF587, STIL, CCL2

Decreased expression (17):
- CD58 (CD58 molecule)
- MAPK13 (mitogen-activated protein kinase 13)
- COG7 (component of oligomeric golgi complex 7)
- STXBP2 (syntaxin binding protein 2)
- TARBP1 (tRNA guanosine 2 -O-methyltransferase TARBP1)
- BSPRY (B-box and SPRY domain containing)
- PGAM4 (phosphoglycerate mutase family member 4)
- BASP1 (brain abundant membrane attached signal protein 1)
- CTSD (cathepsin D)
- PRPF4 (pre-mRNA splicing tri-snRNP complex factor PRPF4)
- ANXA2 (annexin A2)
- PLEKHA1 (pleckstrin homology domain containing A1)
- TCTA (T cell leukemia translocation altered)
- CLIC3 (CLIC family member 3)
- MSMO1 (methylsterol monooxygenase 1)
- CST2 (cystatin SA)
- TBX2 (T-box transcription factor 2)
